# Genome-Wide Cardiomyocyte Embryonic Ips GSE85331 1

Organism: Homo sapiens
Source: Enrichr library RNAseq Automatic GEO Signatures Human
Set type: genes differentially expressed between conditions of a GEO RNA-seq study

Up-regulated or higher (250):
HRNR, RIMBP3C, PCDHGB2, GOLGA2, ZNF528, GSTM5, PCDHA7, PUS7L, ZC3HAV1L, PCDHB19P, ZNF229, VENTX, NOMO3, PRPH2, ZNF502, TBC1D3C, ZNF98, PCDHA6, SDR42E1, MYOT, CHRNE, PACSIN3, TM9SF4, MLKL, PCDHGB4,
WASH2P, SETD1B, ZNF311, PCDHGA7, SPINK5, C17orf107, AC016582.2, PSPHP1, S100A6, ZNF454, ST3GAL2, FGFRL1, PCDHGA3, NTPCR, ZNF615, UCKL1, TRIM58, PNPO, C12orf56, ZNF677, NLGN4Y, PLD6, AHRR, IGSF22, POMZP3,
SYNGR3, LRIF1, CGAS, PDRG1, PI4KAP1, MAOA, HMGB1P5, SERINC3, ATG10, KLF7, NR1I2, TMEM80, ZNF208, SOX15, QNG1, NAP1L6P, CTD-2666L21.1, PCDHA2, CCDC152, KLF4, KDM5D, MTHFSD, USP9Y, ZNF286B, MPPE1,
RP11-564D11.3, ZFP3, ZNF439, QPCT, GUSBP5, COPA, H4C6, DRC4, FERMT2, SH3BP2, SPART, SEC31A, CTD-3018O17.5, SMN2, PCDHB18P, RAPH1, PSMA6P1, PHETA2, ANKRD7, ZNF568, KLHL34, DNAJA4, TRIM60P18, SPATA20, HM13,
ZNF726, RP11-478C6.5, ANKRD20A5P, ZNF662, TRDN, NMRK1, CDY4P, ZBED10P, TSPYL5, FAR2P3, NTAN1, TMEM150C, FNBP1P1, LLNLR-285B5.1, TNRC18, SH3BP4, WBP2, RPL13P12, FGD6, RGPD8, TUBB1, FO538757.1, UTY, SCYL1, IHO1,
URAHP, ARL17A, PCDHGA11, COPG1, H1-1, ZNF808, DDX3Y, ZNF736, ZNF585B, ZDHHC11B, TPM3P9, CEBPZOS, WASH5P, PLCD1, COL25A1, TCL1A, ANOS2P, EDA2R, FRG1BP, ZNF880, ZNF572, ABCA11P, FRG1HP, GAB2, RP11-111F5.5,
ARV1, ZNF137P, PCDHGA4, WASH6P, GPR108, HYDIN2, CIDEB, LRRC34, CHMP1B2P, TNFRSF10C, CTC-454I21.3, EHHADH, ZNF829, ACOT13, TRIM4, ZNF99, RBM46, NBPF3, RP11-576C2.1, PCDHGB3, AF186192.5, FRG1CP, THNSL2, POFUT1, ZNF728,
NSA2, ZNF718, BCL2L1, PCDHGA10, ZNF534, LRRC61, PCDHA5, GSTT2B, PCDHA8, ZNF354C, ZNF850, TBC1D9B, CPNE1, SNX18, C5orf63, PCDHGA9, CCDC68, VAMP5, ZFP28, ZNF469, PCDHA10, SLC27A3, ZNF461, AGKP1, TXLNGY,
PCDHB15, TBL1Y, IGSF3, LOC102724594, ADAMTS3, ZNF667, APOBEC3F, SLC39A4, FAM24B, PON3, SYT11, CH17-260O16.1, PCDHA1, ZSCAN1, AGAP4, RP11-863K10.4, TCEAL5, PCDHA3, PRKY, SPATA18, LRRC2, PCDHGA6, PCDHB5, ZNF492, H2BP2,
PCDHGA2, TMSB4Y, ZFY, ZNF578, ZNF542P, ZNF613, PCDHA9, PCDHGB5, BBS9, CTSF, HERC2P3, PKD2L2, PCDHB17P, TLN2, RPS4Y1, NSMCE1, RPL9, TUSC1, PCDHB8, EIF1AY, ZNF841, ZNF257, RP11-75L1.2, ADD1, RP11-611L7.2

Down-regulated or lower (250):
ABC14-864958H18.2, ABCC8, AC005477.1, ACBD7, ACOXL, ACSL4, ADAM22, ADAM23, ADORA2B, ADRA2A, AFF2, AGAP7P, AKAP11, AL135791.1, ALG10B, ALG13, AMACR, AMH, ANKRD45, ANO3, ANOS1, ARHGAP22, ARHGEF34P, ARL4A, ARNT2,
ASTN1, BEGAIN, BEX2, BMERB1, BMS1P10, BST2, C12orf76, C6orf118, CA11, CALHM6, CARS2, CBFA2T3, CCDC160, CCDC162P, CCDC177, CCDC88B, CDH26, CEP19, CES3, CFAP91, CFHR3, CHCHD2, CHKB-CPT1B, CHM, CHODL,
CHRDL1, CLIC2, CPNE2, CTD-2583A14.10, CTD-3233P19.8, CTNND2, CTPS2, CXCL3, CYTH2, DCAF12L2, DCUN1D4, DKKL1, DLEU7, DNAH14, DNAH5, DOCK3, DUSP4, DUXAP9, DYNLT5, ENOX2, F13A1, FAAH2, FAM133A, FAM199X, FAM91A3P,
FBP2, FBXO17, FLT3, FOXD1, FOXJ1, FSTL4, FTCDNL1, GABRA1, GDPD2, GGT1, GJA4, GK, GOLGA2P10, GOLGA6L10, GPM6B, GRIA3, GRIP1, GSDMD, GSTM1, GYG2, HERC2P2, HIBCH, HLA-C, HLA-DMB, HMGB3P22,
HNF4G, HPRT1, HTR2C, ID3, IFT74, IGLV5-52, IGSF1, IGSF5, IRS4, KBTBD11, KCTD7, KHDRBS2, KLHL13, KLHL15, LAMP5, LDHC, LENG9, LHFPL1, LIME1, LINC02210, LINC03124, LINGO2, LRCH2, LRRC9, LVRN,
MAP2, MCF2L, MEDAG, MGMT, MMGT1, MORF4L2, MX2, MYCBP2, MYEF2, NAMPTP1, NBPF26, NECAB2, NMRAL1, NPIPA2, NPY5R, NRXN1, NRXN2, NTM, NUDT7, NUDT8, OLFM3, OR2A7, P2RX7, PAAF1, PABIR2,
PAK3, PAQR6, PAXX, PCCA, PCDH18, PCDHA11, PEX6, PHF6, PIEZO2, PLCH1, PLS3, PMEL, PMS2P5, POLA1, PRKACB, PSMD10, PTPRN, PTPRN2, PTPRO, PUDP, PURG, RAB40A, RADX, RFX3, RGPD2,
RGS6, RHBDL3, RIMS1, RNASEH1P1, RNF128, RNF157, RP1-152L7.5, RP11-1070B7.1, RP11-1070B7.2, RP11-1070B7.3, RP11-1415C14.4, RP11-259G18.2, RP11-308D16.2, RP11-329A14.1, RP11-350D17.3, RP11-562I5.1, RP11-562I5.2, RP11-619A10.1, RP11-673D15.8, RP11-98J23.2, RTN1, S1PR5, SACS, SCG5, SERPINF1,
SHROOM2, SLAIN1, SLC13A4, SLC15A4, SLC16A2, SLC16A9, SLC25A53, SLC6A11, SLC9A6, SMARCA1, SMG1P6, SMIM10L2A, SMIM3, SNPH, SPRED3, SRRM4, ST6GALNAC5, STYXL1, SYCP2L, TBC1D30, TBC1D3L, TBX10, TCEAL7, TCERG1L, TEDC1,
THAP8, TMEM164, TMEM187, TNFAIP2, TOP6BL, TRBV26OR9-2, TRIM68, TTC5, TVP23A, TYW1B, U2AF1, USP11, VAT1L, VWA5B1, WDR6, XIAP, ZCCHC18, ZDBF2, ZDHHC11, ZFP1, ZFX, ZNF248, ZNF419, ZNF658, ZXDA

Study: GSE85331
